Organism: Homo sapiens
Source: Harmonizome dataset LINCS L1000 CMAP CRISPR Knockout Consensus Signatures
Set type: gene perturbation
Association: gene-gene associations by differential expression of gene A following perturbation of gene B
Measurement: gene expression by L1000 assay

Increased expression (250):
SYNGR3, ATF3, S100A10, SLPI, DSP, KRT19, TIMM22, ASS1, ISG15, HSPA6, PERP, PTK2, SAT1, TGFBR2, IFIT1, SERPINF1, F2RL1, CX3CR1, LITAF, POLR2D, CXCL10, H2BC5, CLEC2B, LPAR6, H1-2,
CCL20, GADD45A, EPCAM, ZNF277, PEG10, S100A9, IFITM1, IFI44L, GNAS, AKR1C2, TFPI2, BAMBI, IFI27, FCGBP, REEP5, HSPA2, HSP90AA1, MYO1B, DDIT3, C3, FOXG1, CAMK2N1, RNASET2, GLUL, ZNF195,
TENT5A, HTRA1, PEG3, CXCL8, SPATS2L, C3AR1, POLDIP2, HSPB1, CP, GCH1, SERPINA5, H2AC6, PDLIM1, CLDN7, TUBB2A, TOX3, NPIPB3, IPO13, ELL2, NEU1, SNAI2, CTSD, RGS16, AMDHD2, CCR7,
ITM2C, CCN3, TANK, GPRC5A, SLC38A2, CYP1A1, KLF6, SLC2A3, HSPE1, SST, TPM4, ISG20, POLG2, EFNA1, MAL, NVL, CCNB1IP1, KLF4, SELENOP, LGALS3BP, THBS2, SCGB2A1, UCHL1, DHRS2, HSPH1,
IKZF1, WASL, ACOT13, VSNL1, COCH, GNA13, HMOX1, PTK2B, IGF2BP3, AKR1C1, SERPINH1, PNRC1, HSPA1A, ATP6V1F, ADM, GEM, MAFB, PKP2, KRT5, CD55, CDKN1A, MYL12B, RAMP1, ZNF91, OAS1,
LDHA, KRT17, CSNK2B, LAMB1, AAMDC, TSPAN1, ELOC, EMP1, FGG, RNF128, CXADR, ARPP19, DNAJA1, APOBEC3G, NDRG1, CTTN, ANXA4, POLR2J, TUBB2B, CCNA2, AKIRIN1, RNF125, TACSTD2, VAPB, ITGAM,
RTP4, SNHG32, CHAC1, GASK1B, DNMT3A, KYNU, ZNF165, HLA-DQA1, WFDC2, ETHE1, KRT6A, PLS3, E2F5, SAMD9, LSP1, MAP9, EIF3H, MRS2, LEFTY1, BPHL, ABCC3, FGB, TRAM1, NFKBIA, LYRM2,
PRNP, CTSC, TMEM230, ANXA2P2, MGST3, COMP, CASP7, TM4SF1, ATP6V1E1, GPX2, H2BC12, SYBU, PRSS23, MMP10, ELAVL4, TAGLN2, TRAPPC6A, MARCKS, COG7, ABCG1, FTH1, AFP, CTSK, RAP1B, TPBG,
AP1S1, LZTS3, DAZAP2, NR0B1, IFITM3, ABHD11, DHRS9, RETREG1, BSG, IGFBP2, AEBP1, WASF1, CCDC88A, EFHD1, DNAJC12, NAMPT, MRPL18, OAS2, AHR, S100B, TIMP2, PLK2, QPRT, MPC2, CROT,
DEFB1, SERPINB2, TNFSF10, TSPAN31, UFD1, MAP1LC3B, DMAC2L, THBS1, HSPA8, ARPC5, PHLDA2, CFB, PLEKHB1, OSTF1, MGAT4A, IL1RN, RELB, EPAS1, ANXA11, ZG16, AHCYL2, DNAJB9, CYB5A, CEMIP, ATP2B2

Decreased expression (250):
ZDHHC6 SRGN GLOD4 USP7 ALCAM ZBTB18 AKR7A2 ZEB1 TNS1 HBB SFRP1 SYNM KIF20A DPYSL3 RUFY3 NES DACH1 GREM1 DES WNT5A OLFM4 TMEM158 EPHB2 SLC26A2 JCHAIN
CDC42EP3 KANK1 COL4A3 FABP4 PDLIM5 RAPSN GOLM1 CCNF MAP3K5 NOTCH2 FHL1 PPP1R3C TPM2 NTS PDLIM3 PDZRN3 NFIB KANK2 CD40 PDE4B NNMT DLGAP5 CEP55 LEPR TMSB15A
GALNT10 SPOCK1 ACSL5 FOXM1 ANP32E DNAJA3 RHOBTB3 CDC20 MARCHF8 ZBTB20 KIF4A IDH2 H1-0 DCXR MT1E MOK NTRK2 TGM2 CPS1 PRC1 RNASE2 KCNK3 ANO10 CXCL12 NFASC
GTSE1 EFNB2 ZNF185 CHRDL1 SUB1 IMPA2 SLC4A4 PBX1 LTBP2 GPSM2 FASN PBX3 CD36 PRG2 PRKCA PRKDC TM9SF3 FSTL1 SUV39H1 IMPDH2 MB IGFBP4 GATM ELOVL6 MAP7
CSGALNACT1 GALNT7 SMTN GPD1L SLF2 NEK2 IGF1 AKR7A3 EEF1A2 BUB3 EDRF1 TMEM109 MN1 HMG20B ADIRF ACO1 SPCS3 JADE1 NAV2 ACSL1 PARVB OIP5 MSN FADS1 UBE2S
HELLS REG3A SMC1A ZNF586 BIRC5 TNC ELAPOR1 RRM1 PCGF2 FZD10 TGFB1I1 AZF1 RNASEH2A SLC7A1 SERPINE2 COQ2 MT1X NDNF PLA1A KIF15 TOP2B HYOU1 MYB LMNB2 SACS
TAL1 ICMT CBR3 KIF11 LUM TBX3 PRDX2 FAM111A GLB1L2 ERG DEFA5 ID4 MT1H SELL CBR4 NACC2 CKM HMBS RPS6KA2 HOPX PPA2 ISOC1 SYNE2 PRUNE2 NSD2
KDM1A LMO2 KIF18B NCAPD3 LUC7L3 MME CHST2 RUVBL1 CSRP3 BRCA1 DEFA6 ERLIN2 MGLL ELANE CCL21 CCDC47 FGFR1 ASF1B TRIP13 ACTC1 NEBL FXYD6 MTMR11 LPGAT1 SLC5A1
PTP4A2 WDFY3 ID1 TAF5 BCLAF1 NEIL3 NR3C1 DDHD2 MICU2 DPAGT1 SHLD2 KLHL41 MSLN PRKACB TCFL5 FMO2 PTPRD ZMYM4 RASIP1 DPYD FANCI ENO3 FBP1 GPM6A ERLIN1
CENPB TUBB6 AMD1 ITGA7 SLC6A8 FOXF1 ITGA5 UNC13B PRKAR2A HGSNAT MCMBP ADCY3 CDC25B ALDOB CRTC3 ECHS1 TERF2 SUCLG2 NUCKS1 RCAN1 PFKM TBC1D5 AKT3 SRRM1 AGPAT5

Set: TBC1D10C
TBC1 domain family, member 10C. The protein encoded by this gene has an N-terminal Rab-GTPase domain and a binding site at the C-terminus for calcineurin, and is an inhibitor of both the Ras signaling pathway and calcineurin, a phosphatase regulated by calcium and calmodulin. Genes encoding similar proteins are located on chromosomes 16 and 22. Multiple transcript variants encoding different isoforms have been found for this gene. [provided by RefSeq, Jan 2013] (NCBI Entrez Gene Database, 374403)
Link: https://ncbi.nlm.nih.gov/gene/374403
